BRD-K12867552_THM-I-94_PC3_24.0_h_10.0_um
Homo sapiens, Harmonizome dataset LINCS L1000 CMAP Signatures of Differentially Expressed Genes for Small Molecules

Set type: small molecule perturbation
Association: gene-small molecule associations by differential expression of gene following small molecule perturbation
Measurement: gene expression by L1000 assay

Increased expression (117):
1060P11.3, AAMDC, ABCF3, AKR1B10, ALDOA, ALDOB, ALDOC, ANKS1A, ANO10, ARHGEF18, ATF3, ATOX1, ATP6V0D1, ATP6V1D, BAMBI, BPGM, CADM1, CALM1, CASP9, CCND3, CD24, CDKN1A, CHGB, CITED2, CREG1,
CSRP1, CTH, CYBB, DDIT4, DHCR7, DHRS2, DNAJB1, DNAJB4, DNAJC6, DUSP6, EDNRB, EZR, FABP1, FAM117A, FAM131A, FEZ1, FRY, GADD45A, GM2A, GSDMB, H1-2, H2AC6, H2BC12L, H2BC21, H2BC4,
H2BC5, H2BC7, H3C10, H4C8, HEPH, HMGCS1, HMOX1, ID2, ID3, IDI1, IFI27, IFI44L, IFI6, IFIT1, IFT27, IGL, IL32, INHBA, INSIG1, ISG15, LGMN, LIPG, MAF, MAOB, MGST3,
MMP1, NAGK, NCALD, NCF2, NEAT1, NEDD9, NEU1, NPIPB3, NR4A3, OLFM4, OPN3, PBXIP1, PCK1, PEG10, PIK3CD, POLG2, PSAP, PTGDS, RAB11FIP1, RAB31, RAD9A, RHOB, RNF128, RRAGD, S100A9,
SERPINE1, SFTPC, SGK1, SKAP2, SKIC2, SPOCK2, SPTSSA, SQSTM1, STAT1, STK17A, STX7, SULT1C2, THEMIS2, TPP1, TUBB2B, TUFT1, WIPI1

Decreased expression (189):
ADI1, ADORA2B, ALCAM, ALDH1A3, ANO1, ANP32B, ANXA1, ASAP2, ASPM, ATF5, AURKA, AURKB, BIN1, BIRC5, BUB1, CBR3, CCNA2, CCNB2, CCND1, CD99, CDC25A, CDC25B, CDK1, CDK2AP1, CENPA,
CENPF, CEP55, CHRDL1, CLU, COCH, COL6A2, CRYBG1, CSE1L, CXCL12, CXCL14, DCTD, DEK, DKK1, DLGAP5, DNAJC9, DPYD, DRAM1, DUSP4, EHF, EMP3, EPCAM, ERBB2, ESR1, FHL2, FOSL1,
FOXM1, FSTL1, GALNT7, GBE1, GTF3A, GTSE1, HJURP, HMGA2, HMGB1, HMGB2, HMGB3, HMMR, HOXA10, HOXB2, HOXB7, HSPB1, HSPD1, IFITM3, IFNGR2, IGF1, IGFBP4, IGFBP6, IRAK1, ITGB5, JADE2,
KEAP1, KIF11, KIF14, KIF15, KIF18B, KIF20A, KIF23, KIF2C, KIF4A, KLK10, LMNB1, LOX, LOXL1, LPAR1, LPGAT1, LY6E, MALL, MAP4K4, MAPK13, MBNL1, MDK, MED13, MELK, MFAP5, MGLL,
MKI67, MLLT11, MLPH, MUC16, MUC5B, MXRA5, MYO5C, MYOF, MZT2A, MZT2B, NCAPG, NCAPH, NDC80, NIBAN1, NMI, NRIP1, NRIP3, NRP1, NSD2, NT5E, P4HTM, PBK, PCBD1, PCLAF, PDGFC,
PDLIM4, PGM1, PLAUR, PLK1, PLOD2, PLP2, POLE2, PON2, PPP1CB, PRC1, PRDX3, PRMT1, PRNP, PTMA, RAD51, RANGRF, RCN1, S100A2, SCRN1, SERPINH1, SF3B3, SHCBP1, SLC2A10, SLC35F2, SLC43A3,
SMC2, SMC4, SORBS3, SPAG5, SPC25, SPDEF, SPRY2, SRC, SREK1, STAG1, STAG2, STEAP1, STEAP3, SUCLG2, SUMO3, SYBU, TGFBR2, TLCD3A, TM4SF1, TMF1, TMPO, TMX4, TNS3, TOP2A, TOR1A,
TPBG, TPX2, TRIP13, TSPAN6, TTK, TUBB, TYMS, UBE2C, UBE2E3, VBP1, WFDC2, YBX3, ZFP36L1, ZNF532
